Organism: Homo sapiens
Source: Enrichr library LINCS L1000 Chem Pert
Set type: genes differentially expressed after treatment with a drug or compound
Resource: https://clue.io/

Up-regulated or higher (78):
FAH, HLA-DQA1, SH3BGRL, ALDOB, PBLD, DBI, PIP5K1B, LSS, NFIL3, AKR1C2, COBLL1, CPS1, TMT1A, FABP1, TPSB2, HMGCS2, C5, HMOX1, ID2, HSDL2, HMGCS1, PPP1R3C, OPN3, SELENBP1, MVP,
LIMCH1, KDM5D, MSRA, ACAA1, VDAC1, AKR1C1, TPSAB1, MSMO1, SESN1, JUP, KMO, CAT, CCP110, PECR, ERBB2, ABAT, CYFIP2, DMXL1, TRD, GFOD1, IDI1, SULT1A2, SCD, ACSL1, IGLL1,
FOXO4, HDAC6, MINDY1, ANXA4, DDX3Y, MAF, FGFR3, PGAP3, CCNG2, LITAF, NUPR1, SULT1A1, PPFIBP2, SLC4A4, ACKR3, CFB, SPOCK1, PCK1, MTSS1, GSTA1, BHMT, GPX3, CXCL14, TSKU, DAG1,
CES2, CEBPA, SLC7A8

Down-regulated or lower (101):
- ACTG2 (actin gamma 2, smooth muscle)
- ADM (adrenomedullin)
- AKAP12 (A-kinase anchoring protein 12)
- ALDH1A3 (aldehyde dehydrogenase 1 family member A3)
- ANO1 (anoctamin 1)
- ANXA1 (annexin A1)
- ARHGAP29 (Rho GTPase activating protein 29)
- ASNS (asparagine synthetase (glutamine-hydrolyzing))
- BAG2 (BAG cochaperone 2)
- BIK (BCL2 interacting killer)
- BOP1 (BOP1 ribosomal biogenesis factor)
- C1QBP (complement C1q binding protein)
- CADM1 (cell adhesion molecule 1)
- CAV1 (caveolin 1)
- CAV2 (caveolin 2)
- CCDC86 (coiled-coil domain containing 86)
- CD200 (CD200 molecule)
- CEMIP (cell migration inducing hyaluronidase 1)
- COL15A1 (collagen type XV alpha 1 chain)
- COL1A2 (collagen type I alpha 2 chain)
- COL3A1 (collagen type III alpha 1 chain)
- COL6A2 (collagen type VI alpha 2 chain)
- COL6A3 (collagen type VI alpha 3 chain)
- DCLK1 (doublecortin like kinase 1)
- DKK1 (dickkopf Wnt signaling pathway inhibitor 1)
- DUSP6 (dual specificity phosphatase 6)
- ENO2 (enolase 2)
- EPB41L2 (erythrocyte membrane protein band 4.1 like 2)
- EPHA2 (EPH receptor A2)
- EXOSC4 (exosome component 4)
- F2RL1 (F2R like trypsin receptor 1)
- FHL2 (four and a half LIM domains 2)
- FOSL1 (FOS like 1, AP-1 transcription factor subunit)
- GLIPR1 (GLI pathogenesis related 1)
- GLRX (glutaredoxin)
- GNAS (GNAS complex locus)
- GYG1 (glycogenin 1)
- HK2 (hexokinase 2)
- HSD17B11 (hydroxysteroid 17-beta dehydrogenase 11)
- ID1 (inhibitor of DNA binding 1)
- IER3 (immediate early response 3)
- IGF1 (insulin like growth factor 1)
- IGFBP4 (insulin like growth factor binding protein 4)
- IL13RA2 (interleukin 13 receptor subunit alpha 2)
- INPP1 (inositol polyphosphate-1-phosphatase)
- ISG20 (interferon stimulated exonuclease gene 20)
- ITGA6 (integrin subunit alpha 6)
- ITPR1 (inositol 1,4,5-trisphosphate receptor type 1)
- KLF5 (KLF transcription factor 5)
- KRT18 (keratin 18)
- KRT19 (keratin 19)
- KRT23 (keratin 23)
- LAMB1 (laminin subunit beta 1)
- LUM (lumican)
- MAGEA3 (MAGE family member A3)
- MAGEA6 (MAGE family member A6)
- MET (MET proto-oncogene, receptor tyrosine kinase)
- MLLT11 (MLLT11 transcription factor 7 cofactor)
- MMP12 (matrix metallopeptidase 12)
- MSX1 (msh homeobox 1)
- MTF2 (metal response element binding transcription factor 2)
- MYBPC1 (myosin binding protein C1)
- MYC (MYC proto-oncogene, bHLH transcription factor)
- NAV3 (neuron navigator 3)
- NID1 (nidogen 1)
- NME1 (NME/NM23 nucleoside diphosphate kinase 1)
- NOLC1 (nucleolar and coiled-body phosphoprotein 1)
- NTRK2 (neurotrophic receptor tyrosine kinase 2)
- PDLIM3 (PDZ and LIM domain 3)
- PDLIM5 (PDZ and LIM domain 5)
- PEA15 (proliferation and apoptosis adaptor protein 15)
- PHLDA1 (pleckstrin homology like domain family A member 1)
- PHLDA2 (pleckstrin homology like domain family A member 2)
- PSMD12 (proteasome 26S subunit, non-ATPase 12)
- PTDSS1 (phosphatidylserine synthase 1)
- PUS7 (pseudouridine synthase 7)
- RGS5 (regulator of G protein signaling 5)
- RIOX2 (ribosomal oxygenase 2)
- RRM2 (ribonucleotide reductase regulatory subunit M2)
- SCGB2A1 (secretoglobin family 2A member 1)
- SERPINE1 (serpin family E member 1)
- SFRP4 (secreted frizzled related protein 4)
- SLC16A3 (solute carrier family 16 member 3)
- SPTBN1 (spectrin beta, non-erythrocytic 1)
- SRGN (serglycin)
- STAR (steroidogenic acute regulatory protein)
- STEAP1 (STEAP family member 1)
- STK10 (serine/threonine kinase 10)
- SYT1 (synaptotagmin 1)
- TGFBR2 (transforming growth factor beta receptor 2)
- THBS1 (thrombospondin 1)
- TIMP1 (TIMP metallopeptidase inhibitor 1)
- TMCO1 (transmembrane and coiled-coil domains 1)
- TSPAN4 (tetraspanin 4)
- TWIST1 (twist family bHLH transcription factor 1)
- UBE2G1 (ubiquitin conjugating enzyme E2 G1)
- UCK2 (uridine-cytidine kinase 2)
- VCAN (versican)
- VIM (vimentin)
- XIST (X inactive specific transcript)
- ZEB1 (zinc finger E-box binding homeobox 1)

Set: LJP006 HEPG2 24H-PD-0325901-3.33
